Gene list: Mms Induced Effect Sorafenib GSE57161 2
Species: Homo sapiens
Database: Enrichr library RNAseq Automatic GEO Signatures Human
Study: GSE57161
Set type: genes differentially expressed between conditions of a GEO RNA-seq study

Up-regulated or higher (250):
ABRAXAS2, AC004231.7, AC125232.1, ACP1, ADAMTS6, ADAMTSL5, ADM, ADPRS, ADTRP, AIRIM, ALAS1, ALKBH1, ANGEL1, ARC, ARPC5L, ASB6, ATAD1, ATG101, BCAS2, BLOC1S2, BLOC1S3, BRF2, BYSL, C10orf88, C19orf48P,
C8orf33, C9orf85, CACNB1, CCDC137, CCDC142, CCNB1IP1, CDC25A, CDC42EP1, CDC6, CDCA5, CDT1, CENPO, CEP15, CEP170B, CHMP4C, CLDN15, CNPPD1, COA8, COX19, CSRP2, DBR1, DDX27, DECR2, DHDDS, DNAJC2,
DNAJC9, DOK3, DUSP1, EDN1, EGR1, EIF4EBP1, EMG1, ERVK3-1, EXO1, FAM157A, FAM161B, FKBP5, FLNC, FOSB, FSTL3, FTH1, FTL, GADD45B, GAL, GCH1, GFER, GINS3, GNL2, GTPBP10, GTPBP4,
HAUS2, HINFP, HSPA6, HTATIP2, IGHMBP2, IKBKG, INKA2, ISG20L2, JMJD6, KCTD5, KLHDC4, KLHL21, KRR1, LIN37, LLPH, LSR, MAP3K14, MBD4, MDM2, MED10, METTL2A, METTL2B, MMP10, MMP3, MRM3,
MRPL30, MYCT1, MYSM1, NCS1, NFKBIB, NFXL1, NIFK, NIPA2, NOB1, NOP2, NQO1, NR2C2AP, NSMF, NT5C3A, NUMBL, NUPR1, ODC1, OTUD7B, PANX2, PDRG1, PIGH, PITHD1, PKMYT1, PLCXD1, PMS2CL,
PNP, POLG, POLQ, POMZP3, PPP2R2A, PPP3CC, PRKRIP1, PROSER1, PSMC3IP, PVR, RABIF, RAD1, RAE1, RBCK1, RBM18, RBM22, RBM34, RBM38, RBM48, RDH13, RELA, REXO4, RIOK3, RLIG1, RMP64,
RNF113A, RNF216P1, RP11-12A20.7, RP13-582O9.6, RP9, RP9P, RPA2, RPL23AP82, RPP14, RPP40, RRM2, RRP7A, RUSC1, SACK1H, SAP30BP, SBDSP1, SEPTIN7P2, SERHL2, SETDB2, SF3A2, SFN, SH3BP5L, SHMT2, SKA1, SLC25A19,
SLC3A2, SLC7A6OS, SMC6, SMG9, SNAPC4, SPHK1, SPRING1, SUPV3L1, TAF13, TALDO1, TATDN2P2, TCF20, TIMM17A, TIMM22, TMEM11, TMEM154, TNFRSF10D, TOE1, TOP3A, TOR1AIP2, TOX4, TRAF4, TRMT1, TRMT61A, TSPYL2,
TTC4, TTF1, TUBB2A, TUBB3, TWNK, TXNL4B, TYW5, U2AF1, UPF3B, UPP1, WASHC2A, WHAMM, YDJC, YKT6, ZBED8L, ZBTB21, ZC3H8, ZFAND2A, ZNF114, ZNF142, ZNF165, ZNF230, ZNF232, ZNF266, ZNF296,
ZNF324, ZNF326, ZNF335, ZNF354C, ZNF384, ZNF408, ZNF433, ZNF441, ZNF473, ZNF530, ZNF561, ZNF569, ZNF584, ZNF672, ZNF699, ZNF707, ZNF768, ZNF770, ZNF778, ZNF791, ZNF829, ZNF844, ZNG1F, ZNHIT3, ZPR1

Down-regulated or lower (250):
ACO1, ADAM10, ADAM8, ADAMTS15, ADAMTSL1, ADGRA3, ADGRF4, AFF3, AHR, ANK1, ANLN, ANTXR2, APBB2, ARHGAP18, ARHGAP35, ARHGAP5, ARL4C, ARNT2, ASAP2, ASB2, ASPM, ATXN1, AURKA, B3GALT5, B3GNT5,
BCAR3, BICC1, BMF, BTBD9, CA12, CABLES1, CAV1, CCBE1, CCDC69, CCNB1, CCNB2, CD34, CDC42EP3, CDH11, CENPE, CHN2, CHST11, CHST15, CIITA, CIT, CNIH3, COL13A1, COL5A1, COLGALT2, CREB3L1,
CRYBG1, CSF1, CSF1R, CTNNBIP1, CX3CL1, CXCL10, DCBLD2, DENND1A, DENND2A, DLGAP5, DNMBP, DOCK1, DOCK4, DPYD, DPYSL2, DTNA, DUSP4, DUSP6, EEIG2, ELFN2, ELOVL6, EMP1, EPHB2, ERGIC1, ETV6,
EVI2A, EVI2B, EXOC4, F2R, F2RL1, FHOD3, FMNL2, FRMD4A, FUCA1, FZD1, FZD7, GALNT10, GALNT2, GALNT7, GAS6, GBP3, GJB2, GLCE, GLG1, GM2A, GNA12, GPR68, GPSM2, GXYLT2, HEG1,
HMGA2, HMGB2, HMGB3, HPCAL1, HPS3, IFIT3, IGFBP4, IKBKE, IL1RAP, IL31RA, IQSEC2, ISM1, ITFG1, ITGA2, ITGA6, ITGB5, ITGB6, ITGB8, KIAA0319L, KIF20A, KLF17, KLHL4, KRT80, LAMA5, LAMB1,
LASP1, LBR, LDHA, LDHAP4, LDLR, LFNG, LRBA, LRIG1, LRP5, LRP6, LRRC20, MAGI1, MALL, MAML3, MAP3K5, ME3, MEF2C, MGAT5B, MIR1915HG, MLPH, MYO10, NAV1, NAV2, NCEH1, NDP,
NEK6, NFE2L3, NHS, NLRC5, NPAS2, NRG2, NRP1, OSBPL10, PAG1, PARP4, PBK, PDE10A, PDE7B, PDZD2, PIF1, PIGO, PIK3C2B, PLAU, PLD1, PLK1, PLPP4, PLXNA1, POU2F2, PPM1F, PPM1H,
PRSS23, PTK2B, PTPRG, PTPRJ, PXDN, RAB27B, RAC2, RASA1, RASSF3, RCSD1, RECK, RGL1, RHBDF2, RIGI, RNF145, RUNX2, SASH1, SCN5A, SDC2, SDC4, SEMA3C, SEMA4B, SEMA7A, SH3PXD2A, SH3RF2,
SH3RF3, SH3TC2, SHH, SHROOM2, SIPA1L1, SLC20A1, SLC25A23, SLC2A1, SLC38A4, SLC9A7, SLCO3A1, SLCO4A1, SOCS1, SORBS2, SORT1, SPA17, SPDEF, SPTLC3, STK39, SYNJ2, SYT2, SYTL2, TACC2, TBC1D8, TBL1X,
TGFBR2, TGM2, TIMP3, TM4SF1, TMCO4, TMEM163, TMEM164, TMEM87B, TNFRSF21, TNS3, TRIB2, TSC22D1, TSPAN9, UACA, UGCG, VANGL1, WEE1, WNT7B, WWTR1, XXYLT1, ZC3H12A, ZMIZ1, ZNF362, ZNF395, ZNF704
